Gene list: A549 DROXINOSTAT 1ΜM 24H
Species: Homo sapiens
Database: Enrichr library Sciplex Drug Perturbation Signatures 2025
Set type: genes differentially expressed after treatment with a drug or compound
Resource: https://jaspar.elixir.no/

Up-regulated or higher (499):
MAPKAP1, ELF2, ITFG1, E2F7, RNF24, FLNB, PEX26, ARHGAP11B, VMP1, TENT2, NDST1, TACC3, TOP1, ZMAT4, HERC2, SS18, MYO5C, CEP128, DENND5B, PPIP5K2, NDC1, UBE3D, FLII, RBL1, VTI1A,
BICRAL, PIR, DPEP2, TRAPPC9, FEZ2, EFTUD2, EIF4B, TPR, VPS72, NUFIP2, ABLIM1, LHFPL2, MYEOV, DDX27, CAPNS1, NUP155, CDC27, SLC9A2, ACIN1, RAP1GAP, MARCHF7, SGCD, BRD4, NSUN2, SOCS4,
PRPF18, GAPDH, NAA50, JARID2, CACNA2D1, PIGU, LPCAT1, CCDC47, NSD3, CKAP5, MLXIP, MED13, CD81, ARID1B, RNF121, PDE3A, CAPZB, HECW1, ZNF326, RANBP2, UNC13A, MPP3, SLC41A2, XRCC1, CIZ1,
MTCL1, PDE10A, NPAS2, AGO2, PBX1, NCOA3, COA1, RBM15, AKR1E2, MRRF, KMT2E, SMCHD1, COMMD1, RTTN, DIDO1, PMEPA1, NHS, DNM1, CNKSR3, ACSL3, SYCP2, NRF1, NRCAM, PSMD1, FOXK2,
CEP112, UGGT2, ARB2A, GNPDA1, PELP1, FRAS1, RIC8B, SMAD6, GEMIN5, CREB1, NPRL3, EXOC4, SLC19A1, CEP290, IL1R1, LIN9, OPA3, DOCK9, CPNE4, SAP30BP, ACTR1A, RAD54B, AP2S1, TRIO, CDK5RAP2,
PIGB, GIGYF2, PKP4, XRCC5, ASXL2, LRRC23, GPC6, STXBP4, KIF18B, ELAVL1, NCAPD3, DEPDC1B, RPSA, WDFY1, NUBPL, COASY, CDKL1, RARS2, SSH2, TP63, MAP3K2, ATPAF2, VRK1, PLEKHG2, KIF18A,
HMGCS1, TRNP1, PDS5A, ACTR2, KIF14, TYW1, ARHGAP17, LSM14A, ERC1, WDHD1, TEAD1, CDC25C, ANP32A, NUP107, RHOBTB1, SLC44A1, ZNF680, EXOC6, RPS2, FOXK1, ARPP19, THADA, PPP2R5E, GALNT2, UBB,
KIF23, ST3GAL2, RBM26, EXOSC6, IGSF11, TNKS, DIAPH3, HERC4, PIAS1, HSP90AB1, MTG2, KDELR1, CENPE, CLOCK, SPICE1, SRSF4, HSD17B11, ZBTB35, CYP24A1, NSF, MORC4, GOLPH3L, TAF3, TNPO1, DNMT1,
TUBA1C, PHF21A, RPL23A, DMXL2, LDAH, ABTB2, BRCA1, FANCA, PARD3, MECP2, RPRD2, PSMB6, S100PBP, TCF3, MYO18A, MYO10, TMEM135, KLF5, KNTC1, SRPK1, PRDM5, NUSAP1, PITPNC1, ANAPC7, NFIB,
MED13L, PITPNA, UBC, IARS1, NOL10, JAK1, CRIM1, AVEN, DIAPH1, CABIN1, NR3C1, KIAA0586, ADAM17, ERI3, CHML, NFIA, CAMSAP2, EHBP1, HPCAL1, EIF3H, MGST1, PLD5, PLCB4, HNRNPU, ASPM,
FBXO17, PDE8A, PIN4, SPTBN1, CNOT9, SH3PXD2A, SLC7A11, ABTB3, PRC1, IMMP2L, ADNP, MAML2, HACD3, CUX1, SFT2D2, RNF216, H2AZ2, PRKRIP1, ATL3, RPS27, HNRNPD, MIS18BP1, S100A10, GPATCH8, COX8A,
PIP4K2B, CEP20, MAST2, OLA1, DOCK10, KATNIP, IRAK1, RBM47, CTSD, THOC5, CENPP, CTDSPL, MRTFB, CSNK1G2, KPNA1, LAMB1, MSH2, VKORC1L1, LDLR, ELMO1, NEDD4L, BCAS3, POLK, HSPA9, MTFR1,
MAML3, CEBPZ, ZNF704, GTF2F2, REST, STAU1, SGO2, KIF21A, ATP8B1, TICRR, CD151, KIF13A, CHCHD2, MARK2, LONP1, ATAD5, TMEM230, B4GALT5, LARP4B, WDR20, NCOA6, GRID1, LIAS, ATXN2, RPL5,
ENO1, ZNF43, ERCC3, SH3PXD2B, LRBA, POLR1A, EPN2, AGFG1, PARN, TTLL4, CISD1, ZNF195, OSBPL3, TANC1, TPX2, RNASE3, SKAP2, MRPS18B, HM13, TK1, NDUFAF7, MCM4, SPATA17, MKI67, RNF214,
PDPK1, BICD1, ELP4, KIF11, ERH, AP2M1, CSE1L, GSR, RSRC1, GLO1, FADS2, RAB2A, SNRNP70, MYO1E, COL11A1, ZFR, TTC21B, EXT1, SERGEF, PDS5B, ATAD2, PDSS2, RTN4, RAB10, CDK12,
SLC39A11, HRNR, ARHGAP21, MPHOSPH9, SETX, SUMF2, ZFAND3, DLG5, ITGAV, MPG, ARHGAP44, BTBD9, RBBP8, XRCC2, CTPS2, NCAPD2, CERS6, TLK2, SMAD1, CADM1, MYADM, RPL18, BBS4, RBM28, CTNNA1,
PXDN, PHTF2, ACTR3, SLX4IP, ASPH, WAPL, ZMYND8, TCF7L2, DYNC1H1, EGLN1, PHF14, TRIM28, BLTP3B, MRTFA, IGF1R, DLG1, GPS2, PROC, PDE4B, UTY, DDOST, AREG, TTC23, FLNA, ITCH,
PTEN, SCAPER, SCFD2, EIF4E, UBA2, PPP3CB, ALDH3A1, SRC, RPL32, SLC35F5, MAPK1IP1L, ZFP64, CHCHD10, ATXN7L1, PTP4A1, ANKRD33B, POLE2, CMIP, GRB2, BARD1, ZNF592, PIF1, ASTN2, TBC1D16, MCPH1,
BRAT1, MAVS, ISG20L2, LRP5, FTO, RBM25, AGPAT5, DIAPH2, PPP6R3, IGBP1, PSMB2, ATG7, IDH3A, PRKDC, HMMR, PTK2, PSPC1, ITGB5, SPATS2, PIP5K1A, PACSIN2, POLA1, ZEB1, COL5A2, CNTLN,
KANSL1, MELK, UTRN, PDXDC1, MLLT10, EPB41L1, VEZT, PCCA, NT5C3A, SPTLC2, CYRIB, SRRM2, VRK2, MTUS1, SMYD3, WDR33, VSIG10, SNRPA, POLR2L, MAPKAPK5, TAF15, DTL, PRKAR2A, DCP1A

Down-regulated or lower (500):
AAK1 AARS1 ABCC1 ABCC3 ABCC4 ABI1 ACBD3 AFF1 AGO3 AGR2 AHNAK2 AKAP10 AKAP12 AKAP13 AKIRIN1 AKR1B1 AKR1C2 AKT3 ALDH1A1 ANAPC16 ANK3 ANXA2 ANXA4 APP ARFGEF1
ARHGAP24 ARHGAP26 ARHGEF28 ARL6IP1 ARPC2 ARSD ASAP1 ASCC1 ASPHD1 ASRGL1 ATE1 ATP11B ATP1B1 ATP2A2 ATRAID AVL9 BAIAP2L1 BICDL1 BIRC6 BLTP2 BMPR1B BPTF BRIP1 BSG BTG1
BTN3A3 CA12 CACNG8 CADPS2 CALM1 CALR CAPRIN1 CARS1 CASK CCNI CCNT1 CCT7 CD109 CD63 CD99L2 CDC73 CDKAL1 CDKL5 CENPB CEP350 CFH CHD8 CHD9 CLIP1 CLPTM1
CLU CMSS1 CNTN1 CNTNAP3 CORO2A CP CST3 CSTPP1 CYSTM1 CYTH3 DAPK1 DDX17 DDX56 DENND1A DENND1B DENND4C DGLUCY DHTKD1 DHX8 DIP2B DIS3L2 DNAAF9 DNAJC5 DNM1L DNM3
DOCK5 DOP1B DPY19L1 DST DSTN ECE1 ECI1 EDARADD EEA1 EEF1A1 EEIG1 EFNA5 EGFR EIF2AK1 EIF2AK2 EIF2S2 EIF3A ELL2 EPB41 EPS8 ERBIN ERC2 ERGIC3 ERRFI1 ETF1
EZR FAM107B FAM120A FAM13B FAM177A1 FARP2 FBL FBXL20 FCHSD2 FER FGB FGD6 FGG FGL1 FKBP15 FKTN FMNL2 FN1 FNDC3A FNDC3B FOXP1 FUT8 G3BP2 GALNT1 GALNT11
GARRE1 GBE1 GCC2 GCN1 GCNT2 GCNT3 GIPC1 GJD3 GLS2 GLYR1 GMDS GOLGA4 GOLGB1 GOLM2 GPHN GPR135 GPRC5A GPRC5C GPX2 GTF2IRD1 GULP1 HDAC8 HDGF HERC1 HIP1
HKDC1 HNRNPA1 HNRNPUL1 HOMER2 HS6ST1 IER3 IGF2BP2 IGF2BP3 IGFBP3 IGFBP4 IL13RA1 IL6ST ILKAP INO80D INTS8 INVS IQGAP2 IRS1 ITGA3 ITGA6 ITGB1BP1 ITSN2 JAG1 JMJD1C JPT1
JUP KANK1 KANTR KAT6B KCNT2 KDM5A KDM5B KHDC4 KIAA1328 KIAA1671 KIF2A KIFBP KIFC3 KLF12 KLF6 KLHL5 KPNA4 KRT81 LAMA5 LDHB LGR4 LMNA LPGAT1 LRMDA LRP10
LRPPRC LRRFIP2 LURAP1L MAFG MAP3K21 MAPK6 MAPRE2 MBOAT7 MCU METTL16 MGA MGLL MICAL2 MIER1 MINDY3 MKLN1 MLEC MNAT1 MON2 MRPL13 MSI2 MTDH MTERF4 MUC5AC MYDGF
MYO1D MYO9A MYOF N4BP2L2 NAP1L1 NBEA NCEH1 NCOA2 NCOR1 NDUFS1 NECTIN2 NF1 NFAT5 NGLY1 NIPSNAP1 NKAP NLN NR1D2 NRAS NRDC NRG1 NRP1 NSMCE2 NTN4 NUP160
NVL P3H4 P4HB PALLD PAN3 PAQR5 PARP4 PAWR PCBD2 PCDH9 PCED1B PDE4D PDE7B PDGFD PDXK PELI2 PER2 PERP PFKFB3 PGK1 PGM2L1 PHACTR2 PHACTR4 PHB1 PHGDH
PHKB PHLPP1 PI4KB PLA2R1 PLAUR PLIN4 PLPP1 PNO1 PON2 POTEF PPFIA1 PPM1G PPP1R12A PPP1R13B PPP2R1A PPP2R5A PRKACB PRKAG1 PRKCA PROS1 PSMB5 PTBP3 PTGR1 PTPN18 PTPN4
PTPRA PTPRF PTPRJ PTPRK QTMAN RAB11FIP3 RAB1A RAB27A RAB7A RABEP1 RABGAP1 RALY RAN RAP1B RAP1GAP2 RAPH1 RARB RBM39 RBMS2 RDH10 REEP5 RHPN2 RIOK3 ROCK1 RORA
RPAP2 RPL10A RPL23 RPL3 RPL30 RPL8 RPS11 RPS15 RPS27A RPS3 RPS6 RPS7 RPS9 S100A6 SAMD4A SAMD4B SDC1 SEC11A SEC23IP SEC31A SEC61A1 SECISBP2L SEMA3C SENP5 SEPTIN6
SEPTIN9 SERPINB1 SF3B1 SF3B2 SFTPA2 SHANK2 SHTN1 SIK2 SKIC3 SLC20A2 SLC23A1 SLC25A2 SLC25A3 SLC2A13 SLC2A3 SLC30A5 SLC35B4 SLC38A1 SLC38A10 SLC38A2 SMAD5 SMC6 SMG6 SNX14 SNX9
SOX9 SPAG9 SPAST SPECC1 SPG7 SPRED2 SQLE SQSTM1 SREBF2 SRGAP1 ST6GAL2 STAT3 STAT6 STAU2 STK38 SUPT3H SUPT6H TANC2 TANGO6 TAOK1 TAOK3 TASOR TBC1D2B TBCE TBCK
TEX10 TFPI THSD7A TKT TLK1 TLN2 TM4SF1 TM4SF4 TM9SF3 TMC5 TMEM131 TMEM156 TMEM184B TMEM44 TMOD3 TMTC2 TNFRSF10B TNFSF15 TNRC18 TNRC6B TOM1L2 TOP3A TPI1 TPM2 TPM3
TPM4 TRAM1 TRIOBP TRPC4AP TTC17 TTC19 TTC39B TTC6 UBA52 UBAP2 UBE2D2 UBE2E1 UBE2G1 UBE2H UBE2K UBE2R2 UBL4A UBR4 UBR5 UBXN4 ULK4 UNC13B USP3 USP34 USP36
USP6NL USP9X VASP VCAN VCL VDAC2 VPS13C VPS35L WDR12 WNK1 WTAP WWOX XIAP YAP1 YIPF4 YWHAG YWHAQ YWHAZ ZBTB1 ZBTB4 ZCCHC7 ZFHX3 ZKSCAN1 ZNF280C ZNF281
